Gene set: CRCGN015_HEPG2_48H:J01
Species: Homo sapiens
Database: Harmonizome dataset Carcinogenome Chemical Perturbation Carcinogenicity Signatures
Description: hydrazobenzene 101.98 um perturbation at 48 h in HEPG2 (Carcinogenome)
Set type: small molecule perturbation
Association: gene-small molecule perturbation associations by differential expression of gene following small molecule perturbation
Measurement: gene expression by L1000 assay

Increased expression (10):
- CORO1A (coronin 1A)
- DNMT3A (DNA methyltransferase 3 alpha)
- PLSCR3 (phospholipid scramblase 3)
- TSC22D3 (TSC22 domain family member 3)
- EPN2 (epsin 2)
- DYRK3 (dual specificity tyrosine phosphorylation regulated kinase 3)
- FNDC11 (fibronectin type III domain containing 11)
- ARL2BP (ARF like GTPase 2 binding protein)
- MAGI1 (membrane associated guanylate kinase, WW and PDZ domain containing 1)
- CAPN1 (calpain 1)

Decreased expression (5):
TM9SF3 ALDH1A1 KDM3A RPS4Y1 RCN1
